Set: Carbenoxolone
Species: Homo sapiens
Database: Enrichr library LINCS L1000 Chem Pert Consensus Sigs
Set type: genes differentially expressed after treatment with a drug or compound
Resource: https://maayanlab.cloud/sigcom-lincs/#/Download

Up-regulated or higher (245):
ABCC4, ABHD3, ACOT7, ACP5, ACSM3, ACTB, ADAM9, ADAMDEC1, ADIRF, ALCAM, ALOX5, ANPEP, AP2M1, AQP3, AREG, ARNT2, ASPN, ATP6V0E2, BAD, CA2, CCDC86, CCL11, CCNB2, CD1E, CD40,
CD81, CDC25B, CDC45, CDS1, CDT1, CENPU, CFH, CGA, CHMP6, CHN1, CKAP4, CLGN, CLIC2, COL10A1, COL11A1, COL3A1, CPA3, CPE, CPS1, CST1, CTSK, CXCL10, CXCL11, CXCL14, CXCL9,
CYP1B1, DAXX, DCN, DEGS1, DHRS11, DIPK1A, DNALI1, DUT, ECI2, EGR1, EIF5A, EIF5B, ENPEP, EREG, ETF1, FAP, FASN, FEN1, FKBP5, FOXA1, FOXM1, FRZB, FZD5, GAL, GBP1,
GIMAP6, GINS2, GLUL, GNAS, GNG11, GNPTAB, GPNMB, GREM1, GRIA2, GSTT1, GUCY1A1, GZMA, HAT1, HLA-DQA1, HMBS, HMG20B, HMGA1, HMGB2, HMGB3, HMGN5, HNRNPD, HOXB13, ID1, IDO1, IFRD2,
IGLL1, IL7R, IMPA2, INHBA, ISOC2, ITGAV, ITGB6, ITGBL1, JCHAIN, KCNN4, KLF1, KRT14, LARS2, LIMA1, LOXL2, LPAR1, LRRC15, LTF, LUM, MAF, MAOA, MAP3K5, MAP7, MCM2, MCM5,
MCUB, MDFIC, MED24, METRN, MEX3D, MFAP5, MICAL2, MME, MMP10, MMP11, MMP3, MNS1, MPZL2, MRPS2, MSMB, NARF, NDN, NDRG3, NMU, NNMT, NPTX2, NR2F1, NR3C1, NUAK1, NUP107,
NUP85, NUSAP1, NVL, OAZ3, OIP5, ORAI2, PAEP, PBX3, PCK1, PCLAF, PDAP1, PIEZO1, PLA2G7, PLAU, PLK1, PLS1, POLE2, POU2AF1, PPOX, PPP2R1B, PRKACB, PRPF19, PRPS1, PSMD3, PTP4A2,
RAB5C, RAC3, RANBP1, RBM3, RGCC, RRM1, RRM2, RTN1, S100A2, SCD, SCO2, SEMA3C, SERPINF1, SFRP4, SIX1, SLC22A4, SLC25A14, SLC2A5, SLC37A4, SLC3A1, SLC44A4, SLC4A4, SLC6A8, SNX10, SOD2,
SPARC, SPOCK1, SRI, SRM, STAP1, STEAP4, STK39, SULF1, SUPV3L1, SUV39H1, TACC3, TAGLN, TBL1XR1, TCIM, TFPI2, TFR2, TFRC, TGM2, THBS2, THY1, TIAM1, TIMM13, TIMP3, TK1, TMEM158,
TMEM165, TMEM176B, TNFAIP6, TRAPPC3, TUBB, TUBB3, TUBB4B, TUBG1, TXNDC9, TYMS, UBAC1, UBE2N, UCP2, USP7, VCAM1, VCAN, WASHC4, XYLT1, YBX3, ZWINT

Down-regulated or lower (247):
SQSTM1, MXRA7, HPSE, TNNC1, KLHL24, GRN, SFRP1, CXCL8, SEL1L, C7, IGFBP2, FCER1G, SH3YL1, IRF4, MYH10, LZTS3, DDIT4, PSAT1, CEBPG, IFI44, ADGRL2, NFAT5, SLPI, AK4, LCN2,
CFP, OASL, TPM4, CHAC1, ZFP36, KIF14, GNAI1, SERPINA3, TRIB3, CEACAM6, CXCL5, IFIT3, ARMCX6, STAR, IGFBP4, COLEC11, KLK6, PRKCQ, CHMP4A, PRNP, MAOB, BST2, MATN2, XBP1, PHLDA1,
ASXL2, HERC5, SLC1A4, HDAC9, GPM6A, JAG1, STAC, NES, KMT5B, S100A9, HIP1, HMBOX1, OPHN1, S100A11, TGFBR3, DDIT3, PTX3, IFI44L, IL33R, PDZK1IP1, PNMA8A, IL6, RAB8B, FMO2, KDM3A,
LAMA3, PTTG1IP, NXN, JAM2, TRH, S100A8, CD14, VNN1, LILRA4, IL6ST, ANXA5, TENT5A, PROM1, PI3, ACP1, CLU, GATA6, ATXN1, TSPAN7, GPM6B, ABLIM1, TGFBR2, CTSG, RRBP1, PNMA2,
TACSTD2, SH3GLB1, FLNA, RPL39L, FAM107A, NYNRIN, PFKL, NCF2, PELI2, PJA2, MAPKAPK2, AZIN1, ACAT2, RASSF2, RBP1, CDKN1A, ADCY9, BAMBI, ALAS1, HOMER1, MAGED2, CADM1, PTCH1, SULT1A1, DLK1,
PTBP2, RHOBTB3, CXCL2, NPTX1, SVIL, RAB3GAP2, PHACTR1, ATP6V1D, MX2, KCNJ2, ERAP2, BCL2A1, ASS1, FLRT3, SPIN1, LGALS3, NDRG1, CST3, ZC3H11A, TXNIP, CES1, TM4SF1, ZNF91, PIK3C2B, CCNB1IP1,
NCALD, SERPINA1, PEG3, STUB1, TCEAL1, MGST3, NCAM1, HACD1, SPP1, UGCG, RRAGD, PDGFC, SYNM, P2RX4, DHRS9, KLK10, HLA-C, COQ8A, NFATC3, PEG10, CXCL3, SNX11, TRAM1, KRT19, LMO4,
ESR1, LY75, BCAT1, CBS, EMX2, AMIGO2, TKTL1, DHRS7, OGA, NFIL3, KLK11, BEX1, PMAIP1, SCD5, GSTM3, DES, DNAJB9, WIF1, MX1, RBMS1, PYCR1, GLDC, CXADR, FGF9, CX3CR1,
HMOX1, DAAM1, GSTA4, PLSCR4, BTG1, CD164, SLC2A3, KCTD12, DAPK1, RCOR1, ITM2A, AUTS2, RHOB, CARMIL1, VSNL1, MYCN, COLGALT2, NPEPL1, CLIC5, HLA-B, GAB2, IFI27, MAL, MYRF, ASNS,
RBP4, SLC7A11, STC2, CLK4, ANXA2, PHIP, PYCARD, PPP1R13B, HPGD, CCL20, SERPINA5, HERPUD1, CPVL, CAPN3, SOSTDC1, RAB11FIP1, PRUNE2, ALOX5AP, STK10, PPP2R2A, KIF5C, NSG1
